Organism: Homo sapiens
Source: Enrichr library RummaGEO DrugPerturbations 2025
Set type: genes differentially expressed after treatment with a drug or compound
Resource: https://rummageo.com/

Up-regulated or higher (199):
ZNF383, LYVE1, IARS1, SGCA, TAGLN, INSR, CGNL1, EIF5, FN1, RNF152, SLC9D1, RGS5, NOTO, ADSS2, ANKRD13A, SUMF1, PCDHGB5, GCFC2, RPL15, OGA, VWF, PSAT1, PCDHGB4, DDX3X, CLN8,
FBN2, RAB3B, ERV3-1, ZKSCAN8, ZNF704, TOMM20, NPRL3, SEMA5A, LMOD1, ALPK3, CERK, CRTAC1, VCAN, BEND7, RAB4A, NFYA, XPOT, PHGDH, RFLNB, COL6A3, CEMIP, KHDC4, LMO7, SLC6A8, ZNF813,
SMURF2, ST6GALNAC5, ZEB2, MYO5A, RPL22, GJA5, SLCO2A1, POSTN, MAP3K7, RBM3, CHST2, SCUBE3, CCDC92B, ADAMTSL1, WDR26, TSPAN11, PRICKLE1, GIMAP8, PALM, SDC2, CALD1, NAP1L1, DENND11, ERRFI1, LTBP3,
IFRD1, IPO5, SNN, VASH1, EIF4B, GJA4, FBLIM1, ZNF749, LDB2, ICA1, SNX30, INHBB, TSPAN18, TULP4, RPL7, EFNB2, EIF3E, FABP4, THSD7A, CA4, EFNA1, DOP1B, PALLD, SNED1, CCDC80,
SH3RF1, CPPED1, RALGDS, APPL2, DDX5, RPS6KA2, NOTCH3, OXTR, PCDHGA4, ZNF451, PCDHGA2, CCL14, ITGA10, EDIL3, RGS4, BGN, EIF4G2, ACTG2, ASNS, SESN3, HECA, RAPGEF3, AFAP1, IGBP1, MINDY4,
MCM6, NANOS2, ENPP1, PCDHB13, NEURL1B, ENAH, FOXN3, ABCG2, SLC45A4, FOXO1, SLC6A13, MMRN2, ZNF664, NIN, RBM39, PARVA, PTPRD, ZNF699, TRPC6, PTGFRN, NMNAT1, SCN9A, EIF4A2, C1orf198, MIA3,
CPNE5, KLF12, SULT1C4, CXCR4, DNAJB4, UAP1, TRAK2, RUMY3, PIK3C2B, DDI2, PLVAP, MMP2, SLC19A1, SEMA3G, OTUD3, LTBP1, RPS3A, ADAMTS2, SNX5, MTURN, C1QTNF5, IL33, HIPK2, PRXL2A, METTL2B,
EEF1A1, C1orf21, RBM5, ACE, CBX5, RABGGTB, CSDE1, MIMS2, MGP, SEMA6A, PALS2, TRIM44, AKT3, EXOC3L2, SERPINE1, FRYL, PABPC4, SORT1, OR3A3, SMIM22, KCNH8, GBX2, CDH11, TNFRSF10D

Down-regulated or lower (356):
ALOXE3, ANKFY1, CCND3, TNFRSF19, TFPI2, LIF, EIF2B2, USP18, ITGA5, NLRC5, ANGPT2, FAM43A, TDRD7, ACTL8, SQOR, ZNG1F, SCARB1, CXCL1, FASN, VSIG10L, AGRN, COBLL1, IRF2BPL, PXMP2, IL32,
NFKB2, GBP1, PDGFRA, CYSTM1, TNFSF15, CD47, NT5E, LPXN, UPP1, LY6E, PARP9, TNIP1, NDUFB7, HLA-A, MX1, ABLIM3, ANPEP, FAM107A, DTX3L, C3AR1, PLPPR2, NAV1, PMP22, UNC93B1, SF1,
GMPR, IRF9, NFE2L3, SP100, IFI35, TRIM16, APOL3, LRP10, IPPK, HLA-B, SEC14L3, TMEM171, H2BC13, PCDHGA5, VEGFC, C3, OR10A2, IL4R, TUBA4A, NUAK2, SEC14L2, IFIT3, PSMB3, PLCH1, GNG2,
PLEKHA4, SAMD9L, PRG2, ICAM1, MINAR1, H4C15, ALK, MYEOV, NHERF1, SP140L, MTFP1, IFITM2, SLFN5, PFKFB4, TM4SF18, OAS2, CCL2, STAT3, FOXF1, MLKL, TRIM14, SCD, LXN, GCH1, PAPPA,
PML, PLAAT4, IFIT2, C1R, MBOAT7, DEPP1, TRIM69, EMC7, CNTNAP1, TRPA1, EPSTI1, IL15RA, TMEM154, OTUD6A, HCFC1R1, MX2, SQSTM1, DDX60L, AREG, TAPBP, NMT1, TRIM25, THBD, TLR7, SCO2,
IFIH1, ALDH3A1, HERC6, DDX60, FLAD1, SF3A2, RHBDF2, SLC25A28, IGFBP7, OPTN, FAAP20, TIMM17B, KIAA1755, IFI16, ASL, VAMP5, MUSK, PCDHGC3, C1S, RAC2, NPPC, SBNO2, MGLL, NECTIN1, HERC5,
IFI27L1, OR2T11, APLN, ZC3H12A, WNT7B, LMBR1, IGFBP5, PRSS23, LMF2, PRDM8, PGF, TRIM6-TRIM34, APOL6, CTSS, NKX3-1, LAP3, NCKAP5L, BTN3A3, NMI, RASGRF2, PEF1, IFITM3, AP2S1, TRAF3, CSTL1,
RPN2, PSMB9, LAMC2, GSDMD, IFI44, N4BP1, VEGFA, INSIG1, IFIT1, TMEM132A, LIPG, ENO4, CXCL3, KDM2A, RIGI, IFITM1, REC8, TGFBR2, DHRS1, SOCS3, CD82, NPTX1, PSME2, SH3RF3, LGALS9,
IL4I1, TNFAIP3, SOD2, HLA-E, PLSCR1, UBE2L6, STRIP2, WARS1, TRIM21, IGFBP6, MALL, IRF1, ESM1, STAT1, KIF21A, CLDN11, GALT, GRINA, OSR1, OASL, DHX58, STING1, MOV10, ATL1, POU2F2,
C11orf68, PLAU, SHISA5, TRIM22, OCIAD2, BTN3A2, ADAR, UBA7, RNF167, IL6, SLITRK5, PTPRN2, PSMB8, ADCY7, SLC38A5, PARP12, TM4SF1, ZNFX1, SEMA3A, KLHL29, BTBD16, CHGA, PRDX4, STAT2, H1-0,
SLC39A11, CD1D, SCN1A, LGALS3BP, ERAP1, EIF2AK2, OAS3, CXCL8, TRPV2, OAS1, ELOVL6, RIMS4, NAMPT, IL1B, PDGFB, MRPL18, JADE2, HELZ2, PTX3, CELSR3, COL7A1, NPC1, CMTR1, BATF2, CDCP1,
HSPB2, TMEM204, CXCL6, SMOC1, CXCL10, SAMD9, PARP14, RAVER1, H1-1, HECW2, SHFL, TNFSF18, ABCD1, EDN1, KIRREL2, ANXA3, APOBEC3G, IFI6, IFIT5, GBP4, IFI44L, IRF7, KDELR1, CHST11, SYVN1,
NRCAM, ZC3HAV1, CMPK2, FXYD2, DGUOK, CSF1, EFEMP1, SLC37A2, SORBS2, TMX2, HEXB, DPYSL3, TRIM47, ROBO4, RNF114, CFB, TNS3, STC2, VAT1L, HMGCS1, IFI27, RNF31, SLC15A3, XAF1, MYD88,
TRPT1, HPCAL1, TRIM5, TNFSF13B, TREH, PDE4B, SAMHD1, NTSR1, EVC, HHEX, HLA-C, BST2, MICAL1, RND3, PSME1, PNPT1, APOL1, ATP11A, ACP2, GPR173, NFKBIZ, RNF213, ISG15, PARP10, PHF11,
EPCIP, B2M, RNF10, MFSD12, MICB, PCDH12

Gene list: GSE233679 14 V 4 NICOTINAMIDE HUMAN
Study: GSE233679
